Organism: Rattus norvegicus
Source: Enrichr library DrugMatrix
Set type: genes differentially expressed in rat or human cells and tissues after a compound
Resource: https://ntp.niehs.nih.gov/drugmatrix/

Up-regulated or higher (318):
Abcc1, Acadm, Acads, Ackr3, Acox1, Acsl1, Actr10, Acy1, Adprhl1, Adra1b, Aifm1, Ak3, Akt1, Aldh6a1, Alkbh3, Amfr, Anp32e, Ap1s2, Ap3m1, Apoo, Arl6ip5, Asic3, Atic, Atp5f1a, Atp5f1c,
Atp5mc1, Atp5mc2, Atp5pb, Atp5po, Babam2, Bag1, Bckdhb, Bckdk, Bhlhe41, Bpnt1, Bri3, Bud31, Bzw2, C17h6orf62-ps1, Calm3, Card19, Cavin1, Ccng1, Cd36, Cd63, Cdk11bl1, Cdv3l1, Cep128, Chmp5, Chpt1,
Churc1, Ciao2b, Cisd1, Clcc1, Clic5, Cops2, Coq3, Cox17, Cox5a, Cox7b, Cox8b, Cpd, Cpt1b, Cpt2, Crat, Cryab, Csde1, Cyb5b, Cycs, Cyp2e1, Cyp4f6, Dcn, Dcxr, Ddit4l, Dek,
Dennd2b, Depp1, Dhrs7c, Dlat, Dock9, Dusp2, Dusp7, Ece1, Echs1, Eci3, Eef1g, Eif2b5, Eif5b-ps1, Emc10, Esd, Faap24, Fabp4, Fam111a, Fam162a, Fam76a, Fh, Fhl2, Fitm1, Fmc1, Furin,
Fyttd1, Gabarap, Gbe1, Glul, Gmpr, Gnpat, Gpcpd1, Grid1, Gstp1, Guk1, Gyg1, Herpud1, Hibadh, Higd2a, Hk1, Hmga2, Hmgn3, Hnrnpf, Hnrnpk, Hp1bp3, Hprt1, Hsbp1, Hspa4, Hspb8, Hspe1,
Ibsp, Igfbp6, Ints14, Irf7, Itga7, Itgb1, Ivns1abp, Jade1, Jam2, Kars1, Kcna2, Kiaa1191, Klc1, Klf15, Klhl41, Lamtor1, Lamtor4, Ldb3, Lgals3, Lhfpl6, LOC100910973, LOC690109, Lrpprc, Lsm5, Ltap1,
Macrod1, Mapk8ip1, Mccc1, Mdh2, Me1, Me3, Mfn2, Mgat3, Mlycd, Mmp14, Mpc1, Mrfap1, Mrpl18, Mrpl27, Mrpl41, Mtarc2, Mybpc3, Napa, Ndfip1, Ndrg4, Ndufb10, Ndufb5, Ndufb7, Ndufb8, Ndufv2,
Nedd4, Nedd8, Nexn, Nisch, Nme2, Npm1, Nptxr, Nr1d2, Nudt3, P4hb, Pacc1, Pcca, Pccb, Pcmtd2, Pcyt1a, Pdcd6, Pde4dip, Pdia3, Pdp1, Pdss2, Pebp1, Penk, Pgam1, Pgap6, Phb2,
Pik3ip1, Pitpnb, Pitrm1, Pklr, Plcg1, Plin3, Pln, Plpbp, Plpp7, Pmpca, Pnpla2, Pola2, Polr2f, Ppfibp1, Ppif, Ppp1cb, Ppp2ca, Prkaa2, Prps1, Psma5, Psmc1, Psmc5, Ptpn11, Pts, Puf60,
Qki, Rab11a, Rab6a, Rack1, Ran, Rangrf, Rbbp7, Rbis, Rbm18, Retsat, Rpl10, Rpl10a, Rpl23, Rpl39, Rps15, Rps6, Rps8, Rpsa, Rrp7a, RT1-DMb, Samm50, Schip1, Sdcbp, Sdhd, Selenof,
Selenow, Sesn1, Sfr1, Sgcb, Sh2b1, Slc12a7, Slc16a1, Slc25a3, Slc25a4, Slc25a52, Slc2a4, Smim7, Snn, Snrpb, Snrpel1, Snx3, Snx33, Sod1, Sod2, Sorbs1, Sparc, Spop, Src, Srsf5, Ssrp1,
St3gal5, St3gal6, Stard7, Stau2, Sts, Swi5, Sypl1, Tcea3, Tcp1, Tfam, Thada, Timm10, Timm17a, Tln2, Tmed2, Tmed4, Tmem134, Tmem14c, Tmem50b, Tmod1, Tmt1a, Tnni3k, Tpm1, Tpt1, Trappc13,
Trim35, Tspan3, Txnip, Ube2b, Uqcrh, Urod, Uso1, Usp14, Usp2, Vdac2, Vdac3, Vegfb, Vps25, Wdr83os, Wsb2, Ybx1, Ybx3, Zfp330

Down-regulated or lower (281):
Rtl8a Ppp1r3c Pnp Carhsp1 Snw1 Mrpl16 Dnlz Lamtor2 Mdh1 Tns1 Igfbp5 Trap1 Tmcc2 Tppp3 Alas1 Sub1 RGD1561181 Nap1l4 Lama4 Fth1 Med1 G0s2 Hopx HIAT1 Tfrc
Mrpl28 Id3 Zfp219 Mrps9 Marchf6 Rraga Id1 Arpc1a Cox18 Cacna2d1 Slc38a2 Casq2 Mrpl17 Rhoa Oxa1l Popdc2 Rnps1 Lman1 Rbmx Agl Bsg Plbd1 Fhl1 Klf4 Mrpl42
Mpnd Psmb7 Baiap2 Dot1l Eln Col6a3 Fbxw11 Adgre5 Col4a1 Dnpep Spink8 Csrp3 Zfp36l1 Atp6v1c1 Col5a3 Zeb1 S100a16 Rps11 Itgb1bp2 Trim72 Ahdc1 Mef2a Mrps12 Cavin3 Nrep
Msrb1 Pdk4 Pmvk Isyna1 Lmod2 Rpl6 Txn1 Cnot8 Cav1 Obscn Clic2 Tubb4b Dnaaf9 Tuba1b Uqcrc2 Dst Mrps16 Scp2 Cdc50a Serf2 Fundc1 Rhot1 Nptn Tars2 Arhgef7
Kmt2b Tgm2 Zfand6 Akr1b1 Doc2g Hspb7 Dram2 Ppp2cb Mtch2 Cdkn1a Alas2 Cstb Pdk1 Tspan12 Ppp1ca Hrg Tle5 Rps3a Clu Nid2 Atp5f1d Dmac1 Maged2 Uba2 Tarbp2
Copz2 Tigar Mgp Tjp1 Adam15 Dennd5a Vegfa Hrc Adamts9 Mast4 Ppa1 Ltbp4 Idh3g Ddi2 Fermt2 F8 Col5a1 Lgals1 Ythdf1 Tnfrsf12a Son Gpx3 Ndufa3 Smad5 Srp68
Acp6 Myadm Eif5 Pkp2 Lamb1 Larp7 Trir Cox10 Rps20 Slc35f5 Sert1 Cdipt Dlc1 Ywhah Sh3bgr Arhgap21 Psme1 Rnf19a Rac1 Ndufa5 Myl3 Shmt2 Actn2 Cox19 Loxl1
Il16 Coq10a Ptgr2 Tacr1 Casq1 Ndufs7 Mrpl15 Rps19 Pdlim3 Hspa5 Rsrc2 Park7 Laptm4b Hhatl Ndufa10l1 Cs Myadml2 Mfap5 Hipk1 Rhoc Immt Rexo2 Htra3 C13h1orf115 Cic
Rrad Arid2 Lias Pmp22 LOC679725 Cd74 Rfx7 Nfib Khdc4 Hspb6 Bmal1 Psmd4 Tmem256 Tln1 Tmed9 Zfp644 Ldha Stx17 Arl2bp Eif2b4 Acta1 Ppp1r14c Fos Psma4 Abra
Hmgn1 Ldhal1 Sdhb Pcolce Cops9 Ehd2 Hcfc1r1 Acta2 Cox6a2 Rpl35a Prph Ttc1 RGD1563521 Ccdc141 Tardbp Sox18 Palm2akap2 Rpl29 Postn Sars1 Atp5mc3 Hspa8 Vim Cox14 LOC120101643
Selenop Rpl12 Col4a5 Tcf4 Gnb1 Cavin2 Vps29 Banf1 Sln Kgd4 Tnks2 Rarres2 Acadvl Lmcd1 Uqcc2 Gclm Pnrc1 Plat Smap2 Xirp1 Cdc42 Pecr Psmc4 Tnni3 Tmem38a
Nudt4 Pabir1 Tagln2 Prkar1a Glod5 Plekhf1

Gene list: Fluoxetine-52 mg/kg in CMC-Rat-Heart-5d
